# Berbamine (dihydrochloride)_SW480

Organism: Homo sapiens
Source: Harmonizome dataset Tahoe Therapeutics Tahoe 100M Perturbation Atlas
Set type: drug perturbation
Association: gene-drug perturbation associations by differential expression of gene following drug perturbation
Measurement: gene expression by RNA-seq

Berbamine (dihydrochloride) perturbation in SW480 cell line (Tahoe Therapeutics)

Increased expression (100):
NKD1 ROBO2 NAV2 PLEC CDH13 SLC2A1 KRT18 MAML2 PTPRN2 VCL HDAC4 EEF2 CDK6 LOC112694756 MYH9 ACTN1 INTS6 ANO1 LDHA ITGB4 HNRNPA1 AKAP12 ADGRL2 GNPDA1 FLNA
HNRNPA2B1 ANXA2 KRT8 RAD51B CEMIP FYN CCND1 ITGA6 ACTN4 HNRNPH1 SRRM2 MED13 EZR SDK1 SLC1A5 SKAP1 PDE4D MSI2 HSP90AB1 VOPP1 TPM4 KIZ GMDS EIF4H CMIP
DDX5 MRPS6 DST RPS4X NPAS2 TBC1D8 IGFBP3 LPP MYOF RPL35A PPFIBP1 TMSB4X FLNB ZBTB20 MGAT5 TPI1 SPATA13 SLC16A3 RNF213 IMMP2L CDKAL1 ANXA3 TNIK MTCL1 WWOX
SYNE3 TNS4 NCOR2 IGF1R SLC5A3 CD46 JAG1 RPL3 NTSR1 PRRC2A CTBP2 TMEM163 MCL1 EXOC4 LMNA SF3B1 DYNC2I1 GRIK5 PTTG1IP SLC38A2 PDGFA LRMDA TBC1D5 LASP1 EPHA2

Decreased expression (100):
GAPDH, RPS6, ITPR2, RPS2, PABPC1, NPM1, HSP90AA1, TPT1, GOLGA4, HSP90B1, SETD5, SCAF11, NKTR, PCLO, RPL26, RBM39, AP3B1, AKAP9, CALM2, SYT1, RPS24, RPS23, SBF2, ITGA2, TAF1D,
ARID4B, JMJD1C, DIAPH3, ANKHD1, RPL12, TXNIP, SPAG9, RPL32, COG5, RPL36A, RPS5, ESYT2, RPS6KA3, DCBLD2, EIF1, SPRED2, B4GALT5, RPLP2, CLTC, MAP3K2, RPS15, COPB1, OXR1, TTC3, OGA,
RPLP1, RICTOR, MAN1A1, PUM2, VMP1, PAPOLA, ACTR2, ITFG1, SENP5, PTPN14, RPLP0, GOLGB1, BRD4, RPS25, ANO6, NFAT5, UBXN4, CMAS, MARK3, ARHGEF12, LMO7, ASNS, RPL38, VGLL4, KMT2E,
GAN, FAF1, PPP2R2A, RPS8, CBFB, RFWD3, RPL7, GLG1, STAU1, RPL28, PIK3C2A, ATP5F1B, STARD4, TGFBR2, GOLT1B, NIPBL, USP34, HELZ, EPS8, GCC2, TRPC4AP, SMC5, WASF2, ITCH, RPS16
